# AB-55-DE17_1uM

Organism: Homo sapiens
Source: Harmonizome dataset NIBR DRUG-seq U2OS MoA Box Gene Expression Profiles
Set type: drug perturbation
Association: gene-drug perturbation associations by differential expression of gene following drug perturbation
Measurement: gene expression by RNA-seq

Dose=1uM, (R)-6-((3-Chloro-5-cyanopyridin-2-yl)amino)-4-(cyclopropylamino)-N-(2-fluoro-3-hydroxy-3-methylbutyl)nicotinamide, interleukin 1 receptor associated kinase 4 targeting IRAK4 (Novartis, 75204288)

Increased expression (1):
- NT5DC2 (5'-nucleotidase domain containing 2)

Link: https://pubchem.ncbi.nlm.nih.gov/compound/75204288
